Organism: Homo sapiens
Source: CM4AI KOLF21J CRISPRi Gene Perturbation Atlas, Harmonizome

Up-regulated genes (160):
AANAT, ABCG8, ADGRF4, ALDOB, AMBN, APOBEC3A, APOL3, AQP1, ARHGDIB, ARMH2, ASAH1, ASCL1, ASCL5, BSDC1, BTBD9, C1QTNF9B, C3orf49, C5AR2, CALHM3, CBY2, CD6, CD79A, CD8A, CDH5, CFAP107,
CIMAP1A, CIP2A, CMPK2, CNPY1, CNR2, CRYGB, CXCR6, CYP4F12, EPO, ERICH4, ERVV-1, ERVV-2, F12, F2, FAM90A1, FBXO39, FGF10, GALNTL5, GDF9, GJB1, GK, GLOD5, GLT6D1, GLYATL1B, GOLGA8M,
GPR179, GPR22, GPR55, GUCA1C, GYPB, H2BC12L, HAMP, HBZ, HMGCS2, HTR3B, HTR3D, ICAM2, IFITM10, IFNK, IL22RA2, IL4, INHBC, INSRR, ITGAD, ITGAX, IZUMO1, IZUMO4, KCNRG, KLK12, LIX1,
LOC124903317, LOC124906892, LRRTM3, LTB4R2, LYZ, MAB21L1, MAGED4, MAP1LC3B, MC5R, MEP1A, MIA, MMP21, MRPL42, MYZAP, NAA11, NDST4, NHERF4, NKX2-4, NUP35, OC90, OCSTAMP, OR1C1, OR52E4, OR52P1, OR5V1,
OSGIN1, PAGE2B, PAPOLB, PDE4B, PIK3R6, PNLIP, POC5, POU5F1B, PPP1R14C, PRR23A, PTH, RAB1A, RAB3IP, RAB40AL, RESF1, RGS4, RHCG, RIMBP2, RNASE9, ROPN1, ROPN1L, SERPINB3, SERPINC1, SH2D1A, SIK3,
SIRPG, SLC22A7, SLC25A2, SLC6A20, SMCO3, SMIM5, SOX14, SOX18, SPANXC, SPATA25, SPEM3, SPMAP1, SRSF5, ST18, TAS2R5, TBC1D3I, TBXAS1, TECRL, TEX36, TMEM178B, TNFSF13B, TOPAZ1, TREML1, TRIM31, TRIM63,
TRPV5, TUBA3E, TUBAL3, UBE2W, UNC45B, VCX3B, VSIG10L2, WDR54, ZACN, ZPLD1

Silenced gene: SLC39A1
